# Amsacrine_LS 180

Organism: Homo sapiens
Source: Harmonizome dataset Tahoe Therapeutics Tahoe 100M Perturbation Atlas
Set type: drug perturbation
Association: gene-drug perturbation associations by differential expression of gene following drug perturbation
Measurement: gene expression by RNA-seq

Amsacrine perturbation in LS 180 cell line (Tahoe Therapeutics)

Increased expression (100):
- PTMA (prothymosin alpha)
- H1-0 (H1.0 linker histone)
- LMO7 (LIM domain 7)
- FAT1 (FAT atypical cadherin 1)
- MUC6 (mucin 6, oligomeric mucus/gel-forming (gene/pseudogene))
- DSPP (dentin sialophosphoprotein)
- FTH1 (ferritin heavy chain 1)
- EZR (ezrin)
- RPL35A (ribosomal protein L35a)
- CD55 (CD55 molecule (Cromer blood group))
- DSG2 (desmoglein 2)
- ERO1A (endoplasmic reticulum oxidoreductase 1 alpha)
- NFAT5 (nuclear factor of activated T cells 5)
- NDRG1 (N-myc downstream regulated 1)
- MYO1E (myosin IE)
- TXNIP (thioredoxin interacting protein)
- KRT18 (keratin 18)
- BZW1 (basic leucine zipper and W2 domains 1)
- LOC112694756 (uncharaterized LOC112694756)
- FOS (Fos proto-oncogene, AP-1 transcription factor subunit)
- BHLHE40 (basic helix-loop-helix family member e40)
- RNF145 (ring finger protein 145)
- HSP90AA1 (heat shock protein 90 alpha family class A member 1)
- ANXA1 (annexin A1)
- RIGI (RNA sensor RIG-I)
- CENPF (centromere protein F)
- RLF (RLF zinc finger)
- PLEC (plectin)
- LGR4 (leucine rich repeat containing G protein-coupled receptor 4)
- EREG (epiregulin)
- YWHAZ (tyrosine 3-monooxygenase/tryptophan 5-monooxygenase activation protein zeta)
- TNS4 (tensin 4)
- SLC12A2 (solute carrier family 12 member 2)
- FAM13A (family with sequence similarity 13 member A)
- MACF1 (microtubule actin crosslinking factor 1)
- BAIAP2L1 (BAR/IMD domain containing adaptor protein 2 like 1)
- GAREM1 (GRB2 associated regulator of MAPK1 subtype 1)
- KMT2E (lysine methyltransferase 2E (inactive))
- KDM3A (lysine demethylase 3A)
- CD44 (CD44 molecule (IN blood group))
- VEGFA (vascular endothelial growth factor A)
- PTPRR (protein tyrosine phosphatase receptor type R)
- FNBP1L (formin binding protein 1 like)
- TSC22D2 (TSC22 domain family member 2)
- SNX9 (sorting nexin 9)
- HMGA1 (high mobility group AT-hook 1)
- TNFRSF10B (TNF receptor superfamily member 10b)
- ESYT2 (extended synaptotagmin 2)
- WAC (WW domain containing adaptor with coiled-coil)
- PPP2R5E (protein phosphatase 2 regulatory subunit B'epsilon)
- WDR45B (WD repeat domain 45B)
- RAD21 (RAD21 cohesin complex component)
- HNRNPK (heterogeneous nuclear ribonucleoprotein K)
- HILPDA (hypoxia inducible lipid droplet associated)
- CD109 (CD109 molecule)
- SMAD2 (SMAD family member 2)
- C3orf52 (chromosome 3 open reading frame 52)
- HSPD1 (heat shock protein family D (Hsp60) member 1)
- EMP1 (epithelial membrane protein 1)
- KCMF1 (potassium channel modulatory factor 1)
- CDH17 (cadherin 17)
- TMEM123 (transmembrane protein 123)
- CD2AP (CD2 associated protein)
- CRIM1 (cysteine rich transmembrane BMP regulator 1)
- FBXO11 (F-box protein 11)
- FN1 (fibronectin 1)
- TLK1 (tousled like kinase 1)
- CNOT2 (CCR4-NOT transcription complex subunit 2)
- GSTP1 (glutathione S-transferase pi 1)
- SCAF11 (SR-related CTD associated factor 11)
- DNAJC1 (DnaJ heat shock protein family (Hsp40) member C1)
- HIF1A (hypoxia inducible factor 1 subunit alpha)
- MARCHF6 (membrane associated ring-CH-type finger 6)
- PSMA7 (proteasome 20S subunit alpha 7)
- ETS2 (ETS proto-oncogene 2, transcription factor)
- SEC23A (SEC23 homolog A, COPII component)
- PLAUR (plasminogen activator, urokinase receptor)
- USP3 (ubiquitin specific peptidase 3)
- HIVEP2 (HIVEP zinc finger 2)
- PGK1 (phosphoglycerate kinase 1)
- DNM2 (dynamin 2)
- ABHD2 (abhydrolase domain containing 2, acylglycerol lipase)
- SLC7A11 (solute carrier family 7 member 11)
- TRA2A (transformer 2 alpha homolog)
- SLC2A1 (solute carrier family 2 member 1)
- TENT5A (terminal nucleotidyltransferase 5A)
- SEPTIN7 (septin 7)
- PPDPF (pancreatic progenitor cell differentiation and proliferation factor)
- KPNB1 (karyopherin subunit beta 1)
- CD46 (CD46 molecule)
- PCK1 (phosphoenolpyruvate carboxykinase 1)
- GDF15 (growth differentiation factor 15)
- ATP2B1 (ATPase plasma membrane Ca2+ transporting 1)
- PPP1CB (protein phosphatase 1 catalytic subunit beta)
- OAZ1 (ornithine decarboxylase antizyme 1)
- UGCG (UDP-glucose ceramide glucosyltransferase)
- MXI1 (MAX interactor 1, dimerization protein)
- TPI1 (triosephosphate isomerase 1)
- IRF2BP2 (interferon regulatory factor 2 binding protein 2)
- NAMPT (nicotinamide phosphoribosyltransferase)

Decreased expression (100):
- NPSR1 (neuropeptide S receptor 1)
- HSP90B1 (heat shock protein 90 beta family member 1)
- NALF1 (NALCN channel auxiliary factor 1)
- AGAP1 (ArfGAP with GTPase domain, ankyrin repeat and PH domain 1)
- GMDS (GDP-mannose 4,6-dehydratase)
- RPS27A (ribosomal protein S27a)
- RPS12 (ribosomal protein S12)
- TMSB10 (thymosin beta 10)
- UBC (ubiquitin C)
- VCL (vinculin)
- GRIN2B (glutamate ionotropic receptor NMDA type subunit 2B)
- FHIT (fragile histidine triad diadenosine triphosphatase)
- CALR (calreticulin)
- PTPRK (protein tyrosine phosphatase receptor type K)
- CCSER1 (coiled-coil serine rich protein 1)
- AHNAK (AHNAK nucleoprotein)
- PCBP2 (poly(rC) binding protein 2)
- ACTN4 (actinin alpha 4)
- PDIA4 (protein disulfide isomerase family A member 4)
- S100A6 (S100 calcium binding protein A6)
- IMMP2L (inner mitochondrial membrane peptidase subunit 2)
- GREB1L (GREB1 like retinoic acid receptor coactivator)
- RPL26 (ribosomal protein L26)
- HSPA5 (heat shock protein family A (Hsp70) member 5)
- SMYD3 (SET and MYND domain containing 3)
- FLNB (filamin B)
- PTEN (phosphatase and tensin homolog)
- ANK3 (ankyrin 3)
- RPS3 (ribosomal protein S3)
- NPM1 (nucleophosmin 1)
- PATJ (PATJ crumbs cell polarity complex component)
- SLC35F3 (solute carrier family 35 member F3)
- PDE4D (phosphodiesterase 4D)
- LRBA (LPS responsive beige-like anchor protein)
- MBNL1 (muscleblind like splicing regulator 1)
- CDC42BPA (CDC42 binding protein kinase alpha)
- HSP90AB1 (heat shock protein 90 alpha family class B member 1)
- MAML2 (mastermind like transcriptional coactivator 2)
- RPL23 (ribosomal protein L23)
- CANX (calnexin)
- GPHN (gephyrin)
- SEL1L (SEL1L adaptor subunit of SYVN1 ubiquitin ligase)
- RPS8 (ribosomal protein S8)
- DIAPH2 (diaphanous related formin 2)
- CTNNB1 (catenin beta 1)
- VMP1 (vacuole membrane protein 1)
- CEMIP (cell migration inducing hyaluronidase 1)
- ASPH (aspartate beta-hydroxylase)
- EXOC4 (exocyst complex component 4)
- BTBD9 (BTB domain containing 9)
- MBD5 (methyl-CpG binding domain protein 5)
- ZSWIM6 (zinc finger SWIM-type containing 6)
- PRELID2 (PRELI domain containing 2)
- BCKDHB (branched chain keto acid dehydrogenase E1 subunit beta)
- ENO1 (enolase 1)
- ATXN1 (ataxin 1)
- TPT1 (tumor protein, translationally-controlled 1)
- TMTC2 (transmembrane O-mannosyltransferase targeting cadherins 2)
- KDM4C (lysine demethylase 4C)
- RAD51B (RAD51 paralog B)
- PDIA3 (protein disulfide isomerase family A member 3)
- MYL6 (myosin light chain 6)
- TRAPPC9 (trafficking protein particle complex subunit 9)
- SFPQ (splicing factor proline and glutamine rich)
- RPS6 (ribosomal protein S6)
- TAS2R14 (taste 2 receptor member 14)
- DENND1A (DENN domain containing 1A)
- PARD3B (par-3 family cell polarity regulator beta)
- TBC1D22A (TBC1 domain family member 22A)
- DLGAP1 (DLG associated protein 1)
- SBF2 (SET binding factor 2)
- PTPRB (protein tyrosine phosphatase receptor type B)
- RPL9 (ribosomal protein L9)
- GBE1 (1,4-alpha-glucan branching enzyme 1)
- SLCO1B3-SLCO1B7 (SLCO1B3-SLCO1B7 readthrough)
- MBNL2 (muscleblind like splicing regulator 2)
- LAMA4 (laminin subunit alpha 4)
- NEBL (nebulette)
- TTC3 (tetratricopeptide repeat domain 3)
- RPLP2 (ribosomal protein lateral stalk subunit P2)
- TRIO (trio Rho guanine nucleotide exchange factor)
- GOLGA4 (golgin A4)
- PKM (pyruvate kinase M1/2)
- MYO1D (myosin ID)
- ZBTB20 (zinc finger and BTB domain containing 20)
- FRMD5 (FERM domain containing 5)
- LPP (LIM domain containing preferred translocation partner in lipoma)
- DNAJC5 (DnaJ heat shock protein family (Hsp40) member C5)
- KDM4B (lysine demethylase 4B)
- RIN2 (Ras and Rab interactor 2)
- PTPRE (protein tyrosine phosphatase receptor type E)
- CACNB2 (calcium voltage-gated channel auxiliary subunit beta 2)
- RPS2 (ribosomal protein S2)
- MAP4 (microtubule associated protein 4)
- PDLIM5 (PDZ and LIM domain 5)
- SMARCC1 (SWI/SNF related BAF chromatin remodeling complex subunit C1)
- ZCCHC7 (zinc finger CCHC-type containing 7)
- PDIA6 (protein disulfide isomerase family A member 6)
- CADPS2 (calcium dependent secretion activator 2)
- RPS19 (ribosomal protein S19)
